Gene list: thioproperazine-1390
Species: Homo sapiens
Database: Harmonizome dataset CMAP Signatures of Differentially Expressed Genes for Small Molecules
Set type: small molecule perturbation
Association: gene-small molecule associations by differential expression of gene following small molecule perturbation
Measurement: gene expression by microarray

Increased expression (99):
- VPS13A (vacuolar protein sorting 13 homolog A)
- SULT1B1 (sulfotransferase family 1B member 1)
- GAP43 (growth associated protein 43)
- RDH11 (retinol dehydrogenase 11)
- MAGOHB (mago homolog B, exon junction complex subunit)
- STK16 (serine/threonine kinase 16)
- KRR1 (KRR1 small subunit processome component)
- RIOK3 (RIO kinase 3)
- GM2A (ganglioside GM2 activator)
- TMA16 (translation machinery associated 16 homolog)
- ALAD (aminolevulinate dehydratase)
- IRF2 (interferon regulatory factor 2)
- HTATIP2 (HIV-1 Tat interactive protein 2)
- PSIP1 (PC4 and SRSF1 interacting protein 1)
- POLR2J4 (RNA polymerase II subunit J4 (pseudogene))
- EP300 (EP300 lysine acetyltransferase)
- CHMP5 (charged multivesicular body protein 5)
- STXBP3 (syntaxin binding protein 3)
- EID1 (EP300 interacting inhibitor of differentiation 1)
- PSG9 (pregnancy specific beta-1-glycoprotein 9)
- BMP2K (BMP2 inducible kinase)
- VPS26C (VPS26 endosomal protein sorting factor C)
- SUMO1 (small ubiquitin like modifier 1)
- PIAS4 (protein inhibitor of activated STAT 4)
- NAA50 (N-alpha-acetyltransferase 50, NatE catalytic subunit)
- TANK (TRAF family member associated NFKB activator)
- SRSF11 (serine and arginine rich splicing factor 11)
- IL6ST (interleukin 6 cytokine family signal transducer)
- SCAF4 (SR-related CTD associated factor 4)
- FRMD4B (FERM domain containing 4B)
- MPHOSPH9 (M-phase phosphoprotein 9)
- CR1 (complement C3b/C4b receptor 1 (Knops blood group))
- CSGALNACT2 (chondroitin sulfate N-acetylgalactosaminyltransferase 2)
- CD84 (CD84 molecule)
- NIPAL2 (NIPA like domain containing 2)
- RHEB (Ras homolog, mTORC1 binding)
- ZNF443 (zinc finger protein 443)
- ZNF3 (zinc finger protein 3)
- STAM2 (signal transducing adaptor molecule 2)
- ADK (adenosine kinase)
- SPART (spartin)
- CBL (Cbl proto-oncogene)
- GOSR1 (golgi SNAP receptor complex member 1)
- ATXN7 (ataxin 7)
- HSPB6 (heat shock protein family B (small) member 6)
- SEC23IP (SEC23 interacting protein)
- DXO (decapping exoribonuclease)
- CTSS (cathepsin S)
- LIG3 (DNA ligase 3)
- SRSF3 (serine and arginine rich splicing factor 3)
- PLA2G12A (phospholipase A2 group XIIA)
- ITGA4 (integrin subunit alpha 4)
- HYMAI (hydatidiform mole associated and imprinted)
- NIP7 (nucleolar pre-rRNA processing protein NIP7)
- MYL12A (myosin light chain 12A)
- LIN7C (lin-7 cell polarity scaffold C)
- TRIM16 (tripartite motif containing 16)
- XAB2 (XPA binding protein 2)
- KRIT1 (KRIT1 ankyrin repeat containing)
- IFT25 (intraflagellar transport 25)
- RNASE1 (ribonuclease A family member 1, pancreatic)
- LARP4 (La ribonucleoprotein 4)
- CIAO1 (cytosolic iron-sulfur assembly component 1)
- CNTN1 (contactin 1)
- LRRK1 (leucine rich repeat kinase 1)
- AKAP13 (A-kinase anchoring protein 13)
- HIRA (histone cell cycle regulator)
- CLCN3 (Cl-/H+ antiporter 3)
- SOCS5 (suppressor of cytokine signaling 5)
- CDC42 (cell division cycle 42)
- MAFF (MAF bZIP transcription factor F)
- NACA4P (NACA family member 4, pseudogene)
- FLCN (folliculin)
- ZNF804A (zinc finger protein 804A)
- RSF1 (remodeling and spacing factor 1)
- KLHL20 (kelch like family member 20)
- STAG2 (STAG2 cohesin complex component)
- RGS1 (regulator of G protein signaling 1)
- SEC24D (SEC24 homolog D, COPII component)
- NRBF2 (nuclear receptor binding factor 2)
- CIITA (class II major histocompatibility complex transactivator)
- RPS6KB1 (ribosomal protein S6 kinase B1)
- PLEKHF2 (pleckstrin homology and FYVE domain containing 2)
- EPHB4 (EPH receptor B4)
- ACSL4 (acyl-CoA synthetase long chain family member 4)
- DPYD (dihydropyrimidine dehydrogenase)
- COIL (coilin)
- EDEM3 (ER degradation enhancing alpha-mannosidase like protein 3)
- JRK (Jrk helix-turn-helix protein)
- PCYT1B (phosphate cytidylyltransferase 1B, choline)
- BCAP29 (B cell receptor associated protein 29)
- RANBP10 (RAN binding protein 10)
- FLI1 (Fli-1 proto-oncogene, ETS transcription factor)
- MRPL19 (mitochondrial ribosomal protein L19)
- SDHAF3 (succinate dehydrogenase complex assembly factor 3)
- FN1 (fibronectin 1)
- VASP (vasodilator stimulated phosphoprotein)
- DENND4A (DENN domain containing 4A)
- PTP4A1 (protein tyrosine phosphatase 4A1)

Decreased expression (100):
EVL, SLC17A9, NOTCH1, EPX, TFPT, S1PR4, ZNF586, PTGES2, PDP1, VPS28, STX4, MYL12B, SPI1, GPD1L, LRRC37A3, ADAM15, TTC4, DOK3, RPS4Y1, MPV17, SIRT7, CST3, NECAB3, FOXK2, ERMP1,
MLC1, ASB13, CCNT1, BCAP31, PMVK, SLCO4A1, PDPR, PIM2, SLC38A12, MTG1, AATF, CLPB, MAST3, ANAPC2, SPR, RAB1B, SLC9A1, BSG, IFITM3, DHRS7B, MRPL49, SLC1A5, ZDHHC7, C6orf47, TINF2,
DNAJA4, ANKRA2, KCNS1, CORO7, CATSPERZ, DHX38, DBF4B, TMED1, LGALS9, MON1B, PMPCA, SEMA4A, RCC1L, SH3GL1, RNF122, PPIEL, EOLA2, BLVRB, ATG2A, ERCC3, YIPF1, IL2RG, IRF2BP1, CD151, H2BC12L,
FYCO1, RAB11FIP1, RAB4B, SLC27A3, NEDD8, NDUFA7, HSPBP1, SESN1, STAG3L1, PEF1, STAC, DDB1, DBF4, SNTA1, LMTK1, PSMC3, P2RY6, CLN6, GPR27, RETSAT, PRKCD, P2RX1, SFT2D2, CDC45, PCK2
